# BC-61-ZY95_1uM

Organism: Homo sapiens
Source: Harmonizome dataset NIBR DRUG-seq U2OS MoA Box Gene Expression Profiles
Set type: drug perturbation
Association: gene-drug perturbation associations by differential expression of gene following drug perturbation
Measurement: gene expression by RNA-seq

Dose=1uM (Novartis)

Increased expression (137):
TIMP1, CDPF1, RPLP1, RPS27, MT2A, RPS19, VGF, PHLDA3, BLVRB, EIF4EBP1, PHGDH, SSR4, FDXR, PDLIM4, SDC4, RPL28, GPX1, GSTP1, RPL19, FAU, COX6B1, HRNR, RPL11, KISS1, PHPT1,
RPS5, RPL15, LCE1C, NOP53, RPS2, RPL18A, S100A6, GPX4, MRPL13, RPL13A, TGM2, HMGA1, EIF3G, CDC20, NR4A3, KRT18, ZNF593, ETV4, SHC1, PHC2, NOP10, CIAO2B, FSCN1, MAP2K3, ATF4,
LY6E, ENAM, TXNRD2, LGALS1, MFSD2B, IL18, BAX, PHLDA2, SNRPD2, RPL7A, NME1, ECI1, ITGB5, COX6A1, C12orf57, NT5C, SESN2, RPS9, C19orf33, ELOB, PPIB, BBC3, SLC3A2, CD63, CCL4,
RPS15, EIF3K, CSRP1, PLK3, COX4I1, PFN1, MRPL36, FHL2, RPLP2, SLC25A6, RPL18, RNASEH2A, PLXNB2, YWHAB, RPS10, NDUFB11, NECTIN4, SERF2, CCL3, IL32, PMEPA1, SERTAD1, GDF15, RPL41, BCL2L1,
TSTD1, CATSPER1, OPTN, ITGA3, EEF1D, RWDD1, SLC25A37, DCAF7, TPM2, MIMS2, NIBAN2, TRMT112, NUPR1, CCND2, RACK1, RPSA, TRAF4, RPL8, INSL4, TRIB3, SHMT2, SPCS1, MUC12, FAAP20, NINJ1,
EFHD2, SSR3, CSRNP1, MCRIP1, RPL36, NDUFB9, CSNK2B, RBM38, POLR2G, MFGE8, ETHE1, TSPAN32

Decreased expression (102):
TPM1 EDN2 CENPM BIRC5 MELK SCD CRABP2 STMN1 TMSB4X RRM2 EEF1A2 GPRC5A COL1A1 DHRS2 TPI1 JPT1 FADS2 MAGED1 MXD3 LMBR1 WNT11 PDLIM1 GINS2 ERG28 CENPF
TK1 POLA2 HSPA1A DDAH2 CALM2 MAB21L4 DPYSL3 SH3D19 CALB2 PCLAF CLIC3 UBE2C RNF187 GALNT17 CPA4 SLC25A1 QPRT MCM3 FZD2 CLSTN1 PDXK CLU CDC6 ESPL1 FSTL1
SLC12A7 CALR FDFT1 TFDP1 FEN1 CSE1L CNN1 STEAP3 CCNE1 LDLRAD4 CENPX KIF20A MARCKSL1 CTSL SPARC RNF138 ARL3 DBN1 KIF18B ZNF664 KTN1 DAG1 P4HA2 DYSF GADD45B
PLCXD1 DCBLD1 MCM7 KIF22 CRELD2 USP5 HSD17B4 LMCD1 CDCA3 ZWINT CDCA8 TMEM37 KDM1A CDKN2C UCP2 SMC4 ZMYM3 PALM3 TMPO LRRN1 ANXA10 TOP2A RASSF4 DNAJC9 PDZD2
SREBF1 CCDC8
